# CPC013 PC3 6H-BRD-K68191783-10.0

Organism: Homo sapiens
Source: Enrichr library LINCS L1000 Chem Pert
Set type: genes differentially expressed after treatment with a drug or compound
Resource: https://clue.io/

Up-regulated or higher (20):
- ABAT (4-aminobutyrate aminotransferase)
- C11orf71 (chromosome 11 open reading frame 71)
- CEP104 (centrosomal protein 104)
- NNT (nicotinamide nucleotide transhydrogenase)
- CAPN10 (calpain 10)
- DECR2 (2,4-dienoyl-CoA reductase 2)
- COL4A3 (collagen type IV alpha 3 chain)
- AGK (acylglycerol kinase)
- DHRS12 (dehydrogenase/reductase 12)
- ATP2C1 (ATPase secretory pathway Ca2+ transporting 1)
- ELK1 (ETS transcription factor ELK1)
- KIAA0753 (KIAA0753)
- L1CAM (L1 cell adhesion molecule)
- PRCP (prolylcarboxypeptidase)
- GYS1 (glycogen synthase 1)
- CHRNG (cholinergic receptor nicotinic gamma subunit)
- GABRP (gamma-aminobutyric acid type A receptor subunit pi)
- ASGR2 (asialoglycoprotein receptor 2)
- MTERF3 (mitochondrial transcription termination factor 3)
- CRBN (cereblon)

Down-regulated or lower (14):
- ADH5 (alcohol dehydrogenase 5 (class III), chi polypeptide)
- ATP2B1 (ATPase plasma membrane Ca2+ transporting 1)
- AURKA (aurora kinase A)
- BDH2 (3-hydroxybutyrate dehydrogenase 2)
- COASY (Coenzyme A synthase)
- CPNE6 (copine 6)
- CREBBP (CREB binding lysine acetyltransferase)
- H4C4 (H4 clustered histone 4)
- HNRNPL (heterogeneous nuclear ribonucleoprotein L)
- LPGAT1 (lysophosphatidylglycerol acyltransferase 1)
- MELK (maternal embryonic leucine zipper kinase)
- RETREG2 (reticulophagy regulator family member 2)
- STMN1 (stathmin 1)
- ZNF586 (zinc finger protein 586)
